# CPC006 LOVO 6H-BRD-K89692698-160.0

Organism: Homo sapiens
Source: Enrichr library LINCS L1000 Chem Pert
Set type: genes differentially expressed after treatment with a drug or compound
Resource: https://clue.io/

Up-regulated or higher (94):
CEP72, ASAP2, FGA, SLC25A46, MFNG, ABCA6, HBB, B4GALT3, CCDC25, IFNGR1, ACOT9, BLNK, IL13RA1, GRM4, ZNF821, HTR3A, ZKSCAN5, ADRB3, COPS7B, ALDH3A2, ZYX, IL6ST, CCDC92, ANXA2P1, LRP10,
ZNF629, ZNF787, PPIA, ARHGAP32, CLCA2, CAT, ZNF79, TCF20, KIF22, ZWILCH, CHST10, DRD1, TAX1BP1, FPGS, CCL25, KRT31, ABCB1, TAF1D, ALG8, ZNF783, HCCS, GM2A, ASCC3, GABRA4, ZSCAN12,
COCH, CLDN7, FAM234B, ZNHIT3, HESX1, POLD4, OGFRL1, ITGA7, CLEC7A, ATP5F1D, EBP, CA14, FNDC4, LMO4, SUGCT, CARMIL1, ARHGAP33, ATF2, KIF2C, EIF5A, AGK, C6orf62, ANXA2P2, AFF1, PPFIBP2,
BLOC1S1, CDC14B, APMAP, COPS7A, DDX19A, ADH5, BCLAF1, MVB12B, AP3S2, ALDH18A1, ZNHIT2, B9D2, BCAR3, ZNHIT6, COPS8, ACTG1, CD33, ABCA5, CBLL1

Down-regulated or lower (55):
- HNRNPH2 (heterogeneous nuclear ribonucleoprotein H2)
- ADRA1A (adrenoceptor alpha 1A)
- NQO2 (N-ribosyldihydronicotinamide:quinone dehydrogenase 2)
- IL16 (interleukin 16)
- CDK10 (cyclin dependent kinase 10)
- AGPAT5 (1-acylglycerol-3-phosphate O-acyltransferase 5)
- ECEL1 (endothelin converting enzyme like 1)
- CEP170 (centrosomal protein 170)
- QTGAL (queuosine-tRNA galactosyltransferase)
- RRAGA (Ras related GTP binding A)
- CAPZA2 (capping actin protein of muscle Z-line subunit alpha 2)
- NHLRC2 (NHL repeat containing 2)
- CDC7 (cell division cycle 7)
- ATP5MJ (ATP synthase membrane subunit j)
- ASB4 (ankyrin repeat and SOCS box containing 4)
- ATXN1 (ataxin 1)
- ABCC6 (ATP binding cassette subfamily C member 6)
- DTNA (dystrobrevin alpha)
- KPNA2 (karyopherin subunit alpha 2)
- ACAA2 (acetyl-CoA acyltransferase 2)
- CD86 (CD86 molecule)
- CRY2 (cryptochrome circadian regulator 2)
- CACFD1 (calcium channel flower domain containing 1)
- PPIL2 (peptidylprolyl isomerase like 2)
- AP1M2 (adaptor related protein complex 1 subunit mu 2)
- DNASE1L1 (deoxyribonuclease 1 like 1)
- IFT81 (intraflagellar transport 81)
- ATP2A3 (ATPase sarcoplasmic/endoplasmic reticulum Ca2+ transporting 3)
- ARID4B (AT-rich interaction domain 4B)
- CADM4 (cell adhesion molecule 4)
- ASXL2 (ASXL transcriptional regulator 2)
- HFE (homeostatic iron regulator)
- KCNK15 (potassium two pore domain channel subfamily K member 15)
- EDA2R (ectodysplasin A2 receptor)
- ANKLE2 (ankyrin repeat and LEM domain containing 2)
- DNAJC1 (DnaJ heat shock protein family (Hsp40) member C1)
- AP2S1 (adaptor related protein complex 2 subunit sigma 1)
- CDK1 (cyclin dependent kinase 1)
- TOX4 (TOX high mobility group box family member 4)
- TEX41 (testis expressed 41)
- AGGF1 (angiogenic factor with G-patch and FHA domains 1)
- CRTC3 (CREB regulated transcription coactivator 3)
- ASIC2 (acid sensing ion channel subunit 2)
- MYO1F (myosin IF)
- RAB11FIP2 (RAB11 family interacting protein 2)
- NFX1 (nuclear transcription factor, X-box binding 1)
- CDKN1C (cyclin dependent kinase inhibitor 1C)
- CACNA1I (calcium voltage-gated channel subunit alpha1 I)
- URI1 (URI1 prefoldin like chaperone)
- FKBP4 (FKBP prolyl isomerase 4)
- RREB1 (ras responsive element binding protein 1)
- APBB2 (amyloid beta precursor protein binding family B member 2)
- PCMT1 (protein-L-isoaspartate (D-aspartate) O-methyltransferase)
- IL21R (interleukin 21 receptor)
- CCND3 (cyclin D3)
